Set: CPC020 HA1E 6H-wortmannin-10.0
Species: Homo sapiens
Database: Enrichr library LINCS L1000 Chem Pert
Set type: genes differentially expressed after treatment with a drug or compound
Resource: https://clue.io/

Up-regulated or higher (86):
- NUP62 (nucleoporin 62)
- GNAT1 (G protein subunit alpha transducin 1)
- BTNL3 (butyrophilin like 3)
- ATF4 (activating transcription factor 4)
- PPARG (peroxisome proliferator activated receptor gamma)
- GPER1 (G protein-coupled estrogen receptor 1)
- CYP2C9 (cytochrome P450 family 2 subfamily C member 9)
- EIF4B (eukaryotic translation initiation factor 4B)
- BCL2L10 (BCL2 like 10)
- CLEC4A (C-type lectin domain family 4 member A)
- IL27RA (interleukin 27 receptor subunit alpha)
- COMMD4 (COMM domain containing 4)
- SLC19A4P (solute carrier family 19 member 4, pseudogene)
- SPAG7 (sperm associated antigen 7)
- REG1CP (regenerating family member 1 gamma, pseudogene)
- CCNH (cyclin H)
- ARHGEF10 (Rho guanine nucleotide exchange factor 10)
- DNTTIP2 (deoxynucleotidyltransferase terminal interacting protein 2)
- LILRB3 (leukocyte immunoglobulin like receptor B3)
- ATXN2L (ataxin 2 like)
- TIPARP (TCDD inducible poly(ADP-ribose) polymerase)
- ANK2 (ankyrin 2)
- CD4 (CD4 molecule)
- ADAR (adenosine deaminase RNA specific)
- HEMK1 (HemK methyltransferase 1, mitochondrial release factors N(5)-glutamine)
- SMC1A (structural maintenance of chromosomes 1A)
- BMP7 (bone morphogenetic protein 7)
- NRXN3 (neurexin 3)
- CTSB (cathepsin B)
- PSMD9 (proteasome 26S subunit, non-ATPase 9)
- ESR1 (estrogen receptor 1)
- NIPSNAP1 (nipsnap homolog 1)
- CD209 (CD209 molecule)
- UBE2C (ubiquitin conjugating enzyme E2 C)
- PSMA7 (proteasome 20S subunit alpha 7)
- FOSL2 (FOS like 2, AP-1 transcription factor subunit)
- CLDN15 (claudin 15)
- BMP10 (bone morphogenetic protein 10)
- BCL10 (BCL10 immune signaling adaptor)
- DPM2 (dolichyl-phosphate mannosyltransferase subunit 2, regulatory)
- H2BC8 (H2B clustered histone 8)
- ITGA2B (integrin subunit alpha 2b)
- ARID1A (AT-rich interaction domain 1A)
- BCKDK (branched chain keto acid dehydrogenase kinase)
- ALDH2 (aldehyde dehydrogenase 2 family member)
- ALG12 (ALG12 alpha-1,6-mannosyltransferase)
- TIMM44 (translocase of inner mitochondrial membrane 44)
- CDK5R1 (cyclin dependent kinase 5 regulatory subunit 1)
- GFI1 (growth factor independent 1 transcriptional repressor)
- CAPN10 (calpain 10)
- DACT1 (dishevelled binding antagonist of beta catenin 1)
- ARG2 (arginase 2)
- TAOK2 (TAO kinase 2)
- JPT2 (Jupiter microtubule associated homolog 2)
- C1orf35 (chromosome 1 open reading frame 35)
- AAK1 (AP2 associated kinase 1)
- PTK2B (protein tyrosine kinase 2 beta)
- FERMT2 (FERM domain containing kindlin 2)
- ST8SIA3 (ST8 alpha-N-acetyl-neuraminide alpha-2,8-sialyltransferase 3)
- APOC1 (apolipoprotein C1)
- INE1 (inactivation escape 1)
- GOLGA2 (golgin A2)
- COL1A1 (collagen type I alpha 1 chain)
- CPN2 (carboxypeptidase N subunit 2)
- CA4 (carbonic anhydrase 4)
- RALGDS (ral guanine nucleotide dissociation stimulator)
- E2F2 (E2F transcription factor 2)
- ARHGAP33 (Rho GTPase activating protein 33)
- CFH (complement factor H)
- IL13RA1 (interleukin 13 receptor subunit alpha 1)
- CTF1 (cardiotrophin 1)
- NR3C1 (nuclear receptor subfamily 3 group C member 1)
- DNAH6 (dynein axonemal heavy chain 6)
- DENR (density regulated re-initiation and release factor)
- HDAC6 (histone deacetylase 6)
- STK10 (serine/threonine kinase 10)
- PRDM5 (PR/SET domain 5)
- AKR7A3 (aldo-keto reductase family 7 member A3)
- CSNK2A1 (casein kinase 2 alpha 1)
- TRIM13 (tripartite motif containing 13)
- HBB (hemoglobin subunit beta)
- ADCYAP1 (adenylate cyclase activating polypeptide 1)
- PPFIBP2 (PPFIB scaffold protein 2)
- NPRL3 (NPR3 like, GATOR1 complex subunit)
- WNT6 (Wnt family member 6)
- CHRNG (cholinergic receptor nicotinic gamma subunit)

Down-regulated or lower (73):
SSBP2 P2RY14 MROH9 H4C4 DNAJC9 TNIP1 GOSR2 ZNF79 EFHD1 FIRRM CHPF2 EED ATP12A DAG1 GOSR1 CBLB ZNF783 FRS3 TLE6 CALM1 CHAT NABP1 ZNHIT2 PARM1 ABHD2
ARSD CANT1 AKR1C1 ALDH3B1 APOOL PPP2R5D CYP1A2 PCLAF COCH BTF3P11 RBCK1 CLEC1B HOMER2 FGA LPGAT1 C2 PHGDH CDK2 DRAM1 POU3F2 CETP CGRRF1 AKAP9 EPS8L2 CD28
ATXN10 MYO1F AHNAK HLA-DRA PPP6R1 ARHGAP26 SH3BP5 TDRD3 GET1 ITGA4 BUB1 ZNHIT6 ATP2B4 RGS2 ALDOA BATF AQP1 EIF4E2 ACKR4 AGGF1 OR10J1 ZWILCH P4HTM
